Gene set: CPC008 HT29 6H-ncgc00165208-01-10.0
Species: Homo sapiens
Database: Enrichr library LINCS L1000 Chem Pert
Set type: genes differentially expressed after treatment with a drug or compound
Resource: https://clue.io/

Up-regulated or higher (12):
ABI2, APOE, C1GALT1, CFH, CNTLN, CREM, HS2ST1, PCK2, SKP1, SLC35F6, TM9SF3, ZNF586

Down-regulated or lower (20):
NPAS2 CD6 TRAPPC6A CTTN OR10J1 MLEC PCM1 IL16 NOS3 DPF2 NCK2 TAF6 ARHGDIA PRR16 GRIN1 EPRS1 SMNDC1 GATA1 AAGAB ADRA1A
